# GSE182680,GSE182683 5 V 2 DEXAMETHASONE HUMAN

Organism: Homo sapiens
Source: Enrichr library RummaGEO DrugPerturbations 2025
Set type: genes differentially expressed after treatment with a drug or compound
Resource: https://rummageo.com/

Up-regulated or higher (1089):
ABCC5, ABCF1, ABCF2-H2BK1, ABCF3, ACAA2, ACADSB, ACD, ACIN1, ACLY, ACOD1, ACOT7, ACSS1, ACTN1, ACTR1A, ACTR2, ADAR, ADCY8, ADI1, ADNP, ADSL, AFF1, AGER, AGO1, AGO2, AHCY,
AHCYL1, AHCYL2, AHSA1, AIDA, AK2, AKAP1, AKIRIN2, AKR1B1, ALDH18A1, ALDH3A2, ALDH5A1, ANAPC5, ANAPC7, ANGEL1, ANKFY1, ANKHD1, ANKLE1, ANKRD11, ANKRD52, ANP32A, ANP32B, ANTXR1, ANXA1, ANXA4, ANXA7,
AP1G1, AP2B1, AP2M1, AP3B2, AP3M1, APEX1, APLP2, APP, ARCN1, AREL1, ARF3, ARF6, ARHGAP17, ARHGAP19, ARHGAP35, ARID1A, ARID1B, ARL10, ARL4C, ARMH3, ARPC1A, ARPC5L, ASAP1, ASCC2, ASNS,
ASXL2, ATAT1, ATF7, ATIC, ATN1, ATP11A, ATP1A4, ATP1B3, ATP2A2, ATP5F1B, ATP5IF1, ATP5MC1, ATP5MC3, ATP5PF, ATP5PO, ATP6V1B2, ATRN, ATXN10, ATXN1L, ATXN2, AUTS2, B4GALT1, B4GALT5, BANF1, BAX,
BAZ1B, BAZ2A, BCCIP, BCL2L11, BCL2L12, BCL7B, BLTP2, BLTP3A, BMAL2, BMP4, BMS1, BRCC3, BRD2, BRD3, BRD4, BRD8, BRI3BP, BRIX1, BRK1, BRPF3, BUB1B, BUD23, C20orf96, C8orf33, C9orf40,
CAPZB, CARMIL1, CASC3, CASP2, CBFA2T3, CBX5, CBX6, CCAR1, CCAR2, CCDC124, CCDC47, CCDC6, CCDC86, CCDC97, CCNK, CCNL2, CCT3, CCT4, CCT5, CCT7, CD44, CDC123, CDC16, CDC25A, CDC6,
CDC73, CDCA8, CDK11A, CDK11B, CDK12, CDK2AP1, CDK4, CDK5RAP3, CEP104, CEP41, CERT1, CHAMP1, CHCHD3, CHERP, CHKA, CHMP4B, CHN1, CIB1, CIZ1, CKAP4, CLASP2, CLCN3, CNDP2, CNOT1, CNOT3,
CNOT6, COA7, COMMD4, COPA, COPG2, COPS6, COX5A, CPNE1, CPSF7, CPT1A, CPVL, CREBBP, CRTAP, CRYZL1, CSNK1D, CSRNP2, CSTB, CSTF2, CSTF3, CTDNEP1, CTNNA1, CTNNBL1, CTPS1, CTR9, CUL1,
CUL4A, CYSLTR2, DAAM1, DARS2, DAXX, DAZAP1, DBF4B, DCAF1, DCAF8, DCTN1, DCTN5, DCTPP1, DDI2, DDX1, DDX17, DDX18, DDX19B, DDX27, DDX39B, DDX3X, DDX42, DDX46, DDX5, DDX51, DDX56,
DENND4B, DENR, DHCR24, DHX32, DHX33, DHX57, DHX9, DIAPH1, DIP2B, DKC1, DLG5, DMAP1, DNAJA1, DNAJB6, DNAJC11, DNAJC2, DNAJC5, DNAJC7, DNAJC9, DNMT1, DNPEP, DNTTIP1, DOCK5, DOCK9, DPAGT1,
DPY19L3, DPYSL5, DROSHA, DST, DTNBP1, DUSP7, DUT, DYNC1H1, DYNC1LI2, DYNLL1, DYNLL2, DYRK3, E2F3, E2F8, EBNA1BP2, ECHS1, EDC3, EDRF1, EFTUD2, EIF1, EIF2AK1, EIF2AK2, EIF2B4, EIF3A, EIF3B,
EIF3C, EIF3J, EIF4EBP2, EIF4G1, EIF4G2, EIF4G3, EIF4H, EIF5AL1, EIF5B, ELAVL1, ELOF1, ENGASE, ENTR1, ENTREP3, EP300, EP400, EPB41, EPB41L4B, EPDR1, ERAL1, ERC1, ERLIN1, ESPL1, ETS2, ETV6,
EWSR1, EXOG, EXOSC10, EYA3, EZH2, FABP5, FAM120A, FAM161A, FAM168B, FAM217B, FANCA, FANCI, FARSB, FBL, FBXO9, FBXW2, FCF1, FKBP11, FKBP1A, FKBP3, FKBP4, FKBP5, FLVCR1, FN3KRP, FNBP1L,
FOXJ2, FOXM1, FOXRED2, FTH1, FTSJ3, FUS, GABARAP, GABARAPL2, GANAB, GAR1, GARS1, GART, GATAD2B, GCN1, GFM1, GGA2, GIGYF1, GINS1, GJD3, GLDC, GLYR1, GMDS, GNA12, GNAO1, GNAS,
GNB1, GNG4, GNG5, GNL3, GNPNAT1, GOLGA8A, GOLGA8B, GOLM1, GOLT1A, GORASP2, GOT2, GPATCH4, GPATCH8, GPHN, GPN1, GPR107, GRIK5, GRIPAP1, GSE1, GSPT1, GTF2H4, GTF2I, GTF3C2, GTF3C4, GTF3C6,
GXYLT1, H3-3B, HACD2, HADHB, HCLS1, HDAC1, HEG1, HERC2, HEXIM1, HGSNAT, HIF1AN, HIPK2, HIVEP3, HMCES, HMG20A, HMGB3, HMGN2, HNRNPA1, HNRNPA2B1, HNRNPA3, HNRNPAB, HNRNPD, HNRNPH1, HNRNPH3, HNRNPK,
HNRNPM, HNRNPU, HNRNPUL2, HS3ST3B1, HSP90AA1, HSP90AB1, HSP90B1, HSPA5, HSPA8, HSPA9, HSPD1, HSPE1, HSPH1, HTATSF1, HUWE1, ICE1, ICMT, IDS, IFI16, IFNAR1, IFNAR2, IFRD2, IFT54, IFT56, IGF1R,
IGSF9B, IKZF5, ILF3, ILRUN, IMMT, INTS14, INTS7, IPO4, IPO9, IREB2, ISG20L2, ITGB1BP1, ITPRIP, ITSN1, IVD, JADE3, JPT2, JRK, KANSL3, KAT2A, KAT6B, KCTD9, KDELR2, KDSR, KHDC4,
KHDRBS1, KHSRP, KIAA1549, KIF1B, KIF3B, KIF3C, KIF4A, KIFBP, KLHDC10, KLHL29, KMT2B, KMT2D, KPNA2, KPNB1, L2HGDH, LAMTOR5, LAPTM4A, LARP1, LARP4B, LARS2, LDHD, LDLR, LMBR1, LMLN, LMNB1,
LMTK2, LPCAT1, LRP12, LRP8, LRPPRC, LRRC59, LRRFIP1, LSM10, LSM14A, LTB4R, LTB4R2, LTV1, LUC7L2, LUZP1, LY6G5B, M6PR, MAFG, MAGED1, MAGOHB, MAML1, MAN2A2, MANF, MAP1LC3B, MAP4, MAP4K4,
MAPRE1, MARCHF5, MARCKSL1, MARF1, MAT2A, MAVS, MBD4, MBTPS2, MCCC2, MCM10, MCM3AP, MCM4, MCM6, MCMBP, MCU, MDC1, MDN1, MED10, MED14, MEN1, MEST, METAP1D, METTL1, METTL16, METTL17,
MEX3A, MFHAS1, MFN2, MICOS10, MIURF, MKI67, MKKS, MLEC, MLKL, MLLT11, MON1B, MORC2, MORF4L1, MPHOSPH8, MRFAP1, MRPL15, MRPL20, MRPL40, MRPS5, MRPS6, MRPS7, MRTFB, MRTO4, MSH2, MSL1,
MSN, MTCL2, MTG1, MTHFD1, MTHFD1L, MTMR12, MYBBP1A, MYD88, MYH10, MYT1, NAGK, NASP, NBPF1, NBPF12, NCAPH, NCBP3, NCOA5, NCOA6, NCOR1, NCR3LG1, NDST1, NEK9, NELFCD, NEO1, NFATC2IP,
NFKB1, NFYA, NIBAN1, NIPBL, NIPSNAP2, NLN, NME1, NMI, NOL8, NOLC1, NOM1, NOP14, NOP56, NPEPPS, NPRL3, NRARP, NRAS, NRBP1, NRDC, NSD1, NSFL1C, NSRP1, NSUN2, NT5C2, NT5DC2,
NUDC, NUMB, NUP153, NUP160, NUP188, NUP205, NUP214, NUP85, NUS1, NXF1, OTUD4, OXSR1, PABIR2, PABPC1, PABPC1L, PABPC4, PAF1, PAICS, PANK1, PAPOLA, PARK7, PARP1, PARP14, PARP2, PARP4,
PATL1, PAXIP1, PBDC1, PBX2, PCBP1, PCBP2, PCDH10, PCNA, PCNT, PCYOX1, PDAP1, PDCD11, PDE4DIP, PDIA3, PDIA6, PDPK1, PDPR, PDRG1, PDXDC1, PEBP1, PELP1, PFDN2, PFDN6, PFN2, PGRMC2,
PHACTR4, PHB1, PHF10, PHF8, PHGDH, PHLPP2, PIGW, PIK3AP1, PIK3CB, PIP4K2B, PIP5K1A, PITPNA, PITPNB, PITPNM2, PITRM1, PKN2, PLAGL1, PLAGL2, PLCG1, PLPBP, PM20D2, PMEPA1, PNMA1, PNN, PODXL,
POFUT1, POGLUT2, POGZ, POLDIP3, POLE, POLE3, POLR1A, POLR1B, POLR1D, POLR2A, POLR3A, POLR3B, POM121, POM121C, PPARD, PPIF, PPP1R10, PPP1R21, PPP2R1B, PPP2R2A, PPP3CB, PPP3R1, PPP4R1, PPP4R3B, PPRC1,
PPT1, PPTC7, PRAG1, PRCC, PRDM2, PRDX1, PRKCA, PRKCSH, PRKDC, PRMT5, PROSER1, PROSER3, PRPF19, PRPF38A, PRPF38B, PRPF8, PRR14L, PRR3, PRRC2B, PRRC2C, PSMA3, PSMA7, PSMB1, PSMB2, PSMB7,
PSMC1, PSMC5, PSMD1, PSMD11, PSMD12, PSMD2, PSME3, PSME4, PSMF1, PSMG1, PTGES3, PTPN11, PTPN23, PTPN3, PTPRA, PUM2, PXDN, R3HDM1, RAB10, RAB29, RAB7A, RAD51, RAD54L, RALA, RALGAPB,
RAN, RANBP1, RANBP10, RBBP6, RBFOX2, RBM15, RBM17, RBM25, RBM8A, RFT1, RFWD3, RINT1, RIOK1, RNASE1, RNASEH1, RNF10, RNF103-CHMP3, RNF145, RNF216, RNF24, RNPS1, ROCK2, RPIA, RPL7L1, RPLP1,
RPN2, RPRD1B, RPRD2, RPS16, RRM2, RRP12, RRP1B, RRS1, RTF1, RTF2, RTN4, RUNX1, RUNX2, RXRB, SAE1, SAFB, SAFB2, SAMM50, SATB1, SCAF4, SCAMP3, SCML2, SDHC, SEC14L3, SEC16A,
SEC23IP, SEC24C, SEC61A1, SEC63, SEH1L, SELENOI, SEM1, SEPHS2, SEPTIN11, SERBP1, SETD1A, SETD2, SETD5, SF1, SF3A1, SF3A3, SF3B3, SF3B4, SFPQ, SH3BP5, SH3PXD2A, SHCBP1, SIN3A, SIPA1L1, SIRT1,
SKI, SLC23A1, SLC25A13, SLC25A21, SLC25A37, SLC25A5, SLC29A1, SLC39A14, SLC39A7, SLC5A6, SLC6A4, SLC7A1, SLCO3A1, SLF2, SMAD3, SMARCC1, SMARCC2, SMARCD1, SMARCE1, SMC1A, SMCR8, SMG7, SMNDC1, SMYD5, SNAP29,
SNRNP200, SNRPA1, SNRPD2, SNRPD3, SNRPF, SNX1, SOAT1, SOD1, SON, SORT1, SOS1, SP2, SPATS2, SPCS2, SPRED2, SPRYD3, SRCAP, SREK1, SRGAP2, SRP14, SRP68, SRPK1, SRRM1, SRRM2, SRRT,
SRSF1, SRSF11, SRSF2, SRSF3, SRSF4, SRSF5, SRSF6, SS18L1, SSBP3, SSH1, SSRP1, SSU72, STARD7, STARD9, STAU1, STIP1, STK39, STK4, STMN1, STMP1, STRIP2, STRN, STX16, SUN1, SUPT16H,
SUPT6H, SUPV3L1, SVIL, SYNCRIP, SYNGAP1, SYNJ1, SYNRG, SYPL1, TACC3, TAF1, TAF15, TAF3, TAF4, TAGLN2, TARDBP, TATDN2, TBC1D20, TBL1X, TCEAL4, TCF7L2, TCHP, TCP1, TDG, TELO2, TENT4A,
TENT5C, TERF2, TET3, TEX261, TFCP2, TFDP1, TFRC, TGOLN2, TIAL1, TICRR, TIMCC, TIMELESS, TIMM21, TIMM23, TMED9, TMEM109, TMEM131, TMEM214, TMX4, TNKS2, TNPO2, TNPO3, TNRC6A, TOB2, TOMM6,
TOP1, TOR3A, TP53, TP53BP1, TPD52L2, TPM3, TRA2A, TRAF3, TRAM2, TRAP1, TRAPPC1, TRIB2, TRIM14, TRIM25, TRIM44, TRIM56, TRMT6, TRMU, TRRAP, TSLIG3A, TSLIG3B, TSPAN14, TSPYL4, TSR1, TTC13,
TTI1, TTLL4, TTPAL, TUBGCP3, TUBGCP4, TUG1, TWNK, TXN2, TXNDC5, TYMS, U2AF1, UBA1, UBAP2L, UBE2G2, UBE2I, UBE2K, UBE2V1, UBE3C, UBE4B, UBFD1, UBP1, UBQLN1, UBQLN2, UBQLN4, UBR4,
UBR7, UBXN11, UBXN7, UCHL5, UCK2, UCP2, UFD1, UGDH, UHRF1, UNG, UPF3B, UQCC1, UQCRC2, URB2, USB1, USP13, USP14, USP25, USP36, USP39, USP48, USP49, USP7, UTP20, UTP3,
UTP4, VAMP2, VANGL1, VAPB, VAV3, VCL, VCP, VKORC1L1, VPS26A, VPS33A, VPS39, VPS52, VTA1, WARS1, WASF1, WASF2, WASHC2A, WASHC2C, WBP11, WDR4, WDR46, WDR5, WDR59, WDR82, WIPF1,
WIPF2, WNK1, XPO5, XPO7, XRCC2, XRCC6, XYLB, YARS1, YBX1, YBX3, YKT6, YLPM1, YTHDF1, YWHAB, YWHAE, YWHAG, YWHAQ, YWHAZ, ZBED3, ZC3H13, ZC3H18, ZCCHC3, ZDHHC6, ZFAND3, ZFC3H1,
ZFHX3, ZFP36L2, ZFYVE26, ZKSCAN8, ZMYM4, ZNF217, ZNF318, ZNF326, ZNF507, ZNF608, ZNF664, ZNF706, ZRANB2, ZWINT

Down-regulated or lower (885):
ABCA1, ABCC11, ABCG1, ABHD17B, ABTB3, ACAP1, ACAP2, ACOT13, ACSF2, ACSL3, ADAMTS17, ADAMTS6, ADAMTSL3, ADAP1, ADGRG1, ADM, ADPRM, AFF2, AFG2A, AGTPBP1, AIG1, AK4, AKT3, ALDH6A1, ALDOC,
ALKBH3, ALOX5AP, ALPK1, AMFR, AMPD3, AMY2B, ANAPC16, ANGPTL1, ANKRD36, ANKRD36B, ANKRD36C, ANO6, ANXA2R, ANXA6, APLF, APOBEC3G, APOLD1, AQP3, ARFGAP3, ARG2, ARHGAP15, ARHGAP21, ARHGDIB, ARHGEF10, ARHGEF7,
ARID5B, ARL5B, ARPP21, ARRDC3, ASH1L, ASPN, ASTN2, ATF3, ATF7IP, ATL3, ATM, ATP11B, ATP13A4, ATP6V1H, ATP7A, ATP8A1, ATP9B, ATRNL1, B3GALT2, B3GALT4, B3GNT2, BACE2, BARD1, BBC3, BCL2L1,
BCL6, BEND5, BHLHE40, BIN1, BIRC2, BIRC3, BMP2K, BNIP3, BNIP3L, BOLA2B, BORA, BRD10, BTG2, C12orf57, C16orf54, C1orf21, C1orf54, C5, C6orf89, CA12, CA8, CA9, CAMK2D, CAMK4, CAMLG,
CARHSP1, CASP10, CASP4, CASTOR1, CCDC15, CCDC171, CCDC7, CCNB1IP1, CCNG1, CCR9, CD1C, CD1E, CD38, CD3D, CD47, CD48, CD5, CD68, CD69, CD84, CD8B, CD96, CD99, CDC42EP3, CDCA7L,
CDHR1, CDK17, CDKN1B, CDKN1C, CDKN2D, CENPC, CENPH, CEP128, CEP192, CEP350, CEP57, CEP57L1, CEP97, CERCAM, CFAP54, CFAP68, CFP, CFTR, CHAC1, CHD1, CHI3L2, CHST11, CIB2, CLMB, CLNS1A,
CNOT2, COG6, COL18A1, COL22A1, COMMD6, CORO2A, CPNE6, CRB1, CREB3L4, CREBRF, CRKL, CRYBB2, CSKMT, CSNK1A1, CSNK1G3, CSRNP1, CXCR4, CXorf38, CYP20A1, DAAM2, DAB2, DARS1, DCAF6, DCP2, DCT,
DDB2, DDIT4, DENND3, DENND5A, DHRS3, DHX58, DLEU7, DMAC1, DMD, DMXL1, DNAI4, DNAJB2, DNHD1, DOCK11, DPEP1, DPP4, DPYD, DPYSL2, DRAM2, DUSP10, DUSP12, DUSP2, DYM, DYRK1A, DZIP3,
ECM2, EDEM1, EDEM3, EEF1A1, EEF1B2, EEF1D, EEF1G, EEF2, EFCAB13, EFNA3, EGLN1, EGR1, EGR2, EIF2A, EIF2S3, EIF2S3B, EIF3D, EIF3E, EIF3F, EIF3H, EIF3L, EIF3M, EIF4A2, EIF4B, ELOVL4,
ELP4, EMB, EMC4, ENO1, EPHB2, EPHX2, ERAP1, ERCC6L2, ERGIC1, ERV3-1, ERVFRD-1, EVI2A, EVI2B, EXPH5, FADS2, FAM13A, FAM162A, FAM171B, FAM228B, FAM8A1, FAT1, FBXL20, FBXL5, FCGRT, FCMR,
FGF23, FGFBP2, FGFR1, FGGY, FILIP1L, FLII, FLNB, FMN1, FNIP1, FOS, FOSB, FOXP1, FRK, FRRS1, FSBP, FSIP2, FYB1, FYCO1, FYRD1, GADD45B, GALNT1, GALNT18, GASK1A, GBE1, GFI1,
GGT1, GIMAP6, GLUL, GMFG, GMNN, GNA15, GNAQ, GNPDA1, GOLGA3, GOLGA6L25, GOLGA8R, GPALPP1, GPCPD1, GPR174, GPR19, GRAMD4, GRAP2, GREB1L, GRK3, GXYLT2, GYPC, GZMM, H1-2, H1-3, H1-4,
H1-5, H1-6, H2AC11, H2AC12, H2AC14, H2AC20, H2AC21, H2AC25, H2AC4, H2AC6, H2AC7, H2BC11, H2BC12, H2BC12L, H2BC13, H2BC14, H2BC15, H2BC17, H2BC18, H2BC21, H2BC26, H2BC3, H2BC4, H2BC5, H2BC9,
H3-7, H3C13, H3C7, H4C15, H6PD, HACD4, HAPSTR1, HAUS4, HBP1, HDAC5, HDAC9, HECA, HHLA1, HID1, HIVEP2, HLA-A, HLA-B, HLA-E, HMMR, HSD17B11, HSD17B4, HSPA6, ICOS, IFITM1, IFTAP,
IGBP1, IGFBP2, IGLL1, IKZF1, IKZF2, IKZF3, IL10RB, IL16, IL32, IMPDH2, ING4, INPP5B, INSIG1, IPO5, IRAG2, ISG20, ITGA4, ITGA5, ITGAL, ITGB2, ITK, ITM2A, ITM2C, IZUMO4, JAM3,
JSRP1, JUN, JUP, KANSL1L, KBTBD11, KCNA3, KCNB1, KCNN3, KDM4C, KDM5B, KDM7A, KHDRBS3, KIF20B, KIZ, KLF13, KLHL11, KLHL24, KLHL38, KLHL6, KNTC1, KPNA5, KYNU, LAPTM5, LCK, LDLR,
LDLRAD4, LEF1, LETMD1, LGMN, LIG4, LIN7C, LMBRD1, LMBRD2, LNPEP, LNPK, LONRF3, LRRC28, LRRC37A3, LRRK1, LSP1, LTA4H, LYPLAL1, LZTFL1, MAB21L3, MACO1, MAGED2, MAN1A1, MAN1A2, MANBA, MAP2K6,
MAPK10, MARCHF7, MBD5, MDM4, MED13L, MEGF11, METTL9, MGAT4A, MIB1, MIPOL1, MKNK2, MLLT3, MMADHC, MND1, MOAP1, MORC3, MORC4, MRPL13, MSI2, MTR, MTSS1, MUC16, MUC2, MUC3B, MUSK,
MXD3, MXI1, MYCBP2, MYLK3, MYO18B, MYO1G, MYO9A, MZB1, N4BP2L1, N4BP2L2, NACA, NBAS, NBEAL1, NCOA4, NCOR2, NDRG1, NECTIN3, NEDD9, NEMP2, NETO2, NF2, NFATC4, NFIA, NFKBIA, NGLY1,
NKAIN3, NMNAT3, NMT2, NOPCHAP1, NPC2, NPPC, NR3C1, NREP, NRIP1, NRN1, NT5C3A, NUDT18, NUP58, NUPR1, OAS1, OGN, OPHN1, OR10K1, OR10T2, OR11A1, OR14J1, OR2AT4, OR2M3, OR4F17, OR52I2,
OR5AS1, OR6Y1, OSBPL5, OTOF, P2RX1, P2RY8, P4HA1, P4HA2, PAFAH1B2, PAFAH2, PALM2AKAP2, PANK3, PARD3, PARD6B, PCDHA4, PCSK5, PDE3B, PDE4D, PDE6D, PDK3, PDPK1, PECR, PEDS1, PELI2, PFDN5,
PFKFB4, PGK1, PGLYRP3, PHF3, PHF7, PHKB, PIBF1, PIK3IP1, PIK3R5, PLCG2, PLCL1, PLEKHA3, PLPP1, PNKD, PNRC1, POF1B, POLGARF, POLR1D, POMK, PPFIA4, PPM1K, PPP1R3B, PPP6R3, PRCP, PRDX5,
PRKCB, PRKCQ, PRR33, PSEN2, PSG1, PSPC1, PTAR1, PTCH2, PTCRA, PTDSS1, PTMA, PTPN22, PTPRC, PTTG1, PXYLP1, PYHIN1, QPRT, RAB26, RAB37, RAB3GAP1, RAC2, RACK1, RADX, RAG1, RAP2A,
RAPGEF5, RASEF, RASGRP1, RBM15, RBM5, RBMX, RBMX2, RCOR2, RCSD1, RELL1, RENBP, RESF1, RETREG3, REXO5, RFTN1, RGCC, RHOB, RHOC, RHOF, RLF, RMDN1, RNASEH2B, RNF13, RNF141, RNF169,
RNF19A, RNF215, RO60, RORA, RORB, RORC, RPL10A, RPL11, RPL12, RPL13A, RPL15, RPL17-C18orf32, RPL18, RPL18A, RPL19, RPL21, RPL22L1, RPL23, RPL23A, RPL26, RPL27, RPL27A, RPL29, RPL3, RPL30,
RPL31, RPL32, RPL34, RPL35, RPL35A, RPL36, RPL36A, RPL37, RPL37A, RPL38, RPL39, RPL39L, RPL4, RPL41, RPL5, RPL6, RPL7, RPL7A, RPL9, RPLP0, RPLP2, RPS10, RPS11, RPS12, RPS13,
RPS14, RPS15, RPS15A, RPS17, RPS18, RPS19, RPS2, RPS20, RPS23, RPS24, RPS25, RPS26, RPS27, RPS27A, RPS29, RPS3, RPS3A, RPS4X, RPS6, RPS7, RPS8, RRAGD, RSL24D1, RTL4, RTTN,
RUBCNL, RXFP4, S100A6, SAMD12, SAMD13, SAMSN1, SARDH, SBF2, SCLT1, SCRG1, SEC14L2, SELL, SENP5, SEPTIN9, SERGEF, SERINC5, SERPINB9, SERPINH1, SESN3, SFRP5, SGK1, SH2D1A, SH2D3C, SH3TC1, SHISA2,
SIAH2, SIGLEC10, SINHCAF, SKAP1, SKIC3, SLAIN1, SLC14A1, SLC2A3, SLC35F5, SLC39A10, SLC40A1, SLC4A7, SLC6A20, SLC7A3, SLC8A1, SLCO1A2, SLCO1B1, SMAD2, SMAD7, SMIM26, SMPD3, SNX20, SOX4, SOX5, SP3,
SP4, SPC24, SPG11, SPOCK2, SPON2, SPTLC3, SRGN, SRPK2, SSBP2, SSR2, ST3GAL5, ST8SIA4, STARD4, STAT5A, STIL, STK16, STK17B, STS, SUMO2, SUSD3, SYNE2, SYNE3, TBC1D10A, TBC1D31, TBC1D32,
TBC1D4, TBC1D8B, TBL1XR1, TCP11L2, TDRD3, TENM1, TENT2, TESPA1, TET1, TEX19, TFDP2, THAP12, THEMIS, TIFA, TLE4, TLR5, TMBIM1, TMEM106B, TMEM107, TMEM116, TMEM123, TMEM135, TMEM187, TMEM212, TMEM225B,
TMEM41B, TMEM45A, TMEM59, TMEM65, TMEM71, TMEM72, TMIGD2, TMT1A, TNF, TNFAIP3, TNFAIP8, TNFRSF21, TNFRSF6B, TNFSF10, TNIK, TNRC6B, TOR1AIP2, TPI1, TPT1, TRAPPC2, TRIM5, TRPM5, TSC22D3, TSHR, TTC17,
TTC7A, TTK, TXNDC12, UBASH3B, UBC, UBE2E2, UBE2J1, UIMC1, UQCRB, UQCRHL, USP11, USP25, USP3, UTP14C, UTY, UXT, VAPA, VAT1, VAV1, VMA21, YES1, YPEL3, YPEL4, YPEL5, ZAN,
ZBTB10, ZBTB20, ZBTB25, ZBTB3, ZBTB44, ZC3H11D, ZC3H6, ZEB1, ZEB2, ZFP1, ZGRF1, ZIK1, ZMYM2, ZNF100, ZNF101, ZNF121, ZNF148, ZNF160, ZNF184, ZNF250, ZNF273, ZNF277, ZNF28, ZNF280D, ZNF395,
ZNF423, ZNF429, ZNF43, ZNF438, ZNF451, ZNF460, ZNF484, ZNF486, ZNF493, ZNF506, ZNF543, ZNF548, ZNF557, ZNF587B, ZNF627, ZNF644, ZNF652, ZNF66, ZNF678, ZNF680, ZNF724, ZNF726, ZNF730, ZNF736, ZNF737,
ZNF772, ZNF792, ZNF805, ZNF808, ZNF816, ZNF831, ZNF845, ZNF85, ZNF91, ZNF92

Study: GSE182680, GSE182683
